CPC010 PC3 24H-k784-3188-10.0
Homo sapiens, Enrichr library LINCS L1000 Chem Pert

Set type: genes differentially expressed after treatment with a drug or compound
Resource: https://clue.io/

Up-regulated or higher (53):
PKLR ZZEF1 UNC93B1 UBAP2L BEX4 A4GALT RFC5 ERG CASP1 RTN3 CYP2R1 KCNN4 LOXL2 ADA MARCKS ITPKC ZZZ3 PLCE1 ACTG1 NEU2 NR3C1 GAA PAX4 AZGP1P1 CYP2W1
HRC WASHC3 PLXDC1 CCKAR ITGA4 RNGTT GUCY1B1 RGS9 POLD4 NRL CMAS ANP32A WSB2 YTHDF2 RFX1 GRM5 C2CD5 TNFAIP8 WNT7A ARIH2 EDA LOC220594 HOXB8 PLS3 ALDH3A2
RAB2A BNC2 TBC1D9

Down-regulated or lower (85):
- ACSBG1 (acyl-CoA synthetase bubblegum family member 1)
- ACTB (actin beta)
- ADAM5 (ADAM metallopeptidase domain 5 (pseudogene))
- ADGRB3 (adhesion G protein-coupled receptor B3)
- AKR1C1 (aldo-keto reductase family 1 member C1)
- AKT3 (AKT serine/threonine kinase 3)
- ALAD (aminolevulinate dehydratase)
- ALDH9A1 (aldehyde dehydrogenase 9 family member A1)
- ALDOA (aldolase, fructose-bisphosphate A)
- AMPH (amphiphysin)
- ANAPC5 (anaphase promoting complex subunit 5)
- ANKRD2 (ankyrin repeat domain 2)
- ANKRD27 (ankyrin repeat domain 27)
- ANKRD36BP2 (ankyrin repeat domain 36B pseudogene 2)
- APRT (adenine phosphoribosyltransferase)
- ARHGAP33 (Rho GTPase activating protein 33)
- ARHGEF40 (Rho guanine nucleotide exchange factor 40)
- ASMT (acetylserotonin O-methyltransferase)
- ATF1 (activating transcription factor 1)
- ATP2A3 (ATPase sarcoplasmic/endoplasmic reticulum Ca2+ transporting 3)
- ATP6V1D (ATPase H+ transporting V1 subunit D)
- ATRX (ATRX chromatin remodeler)
- AURKA (aurora kinase A)
- BABAM2 (BRISC and BRCA1 A complex member 2)
- BICD2 (BICD cargo adaptor 2)
- BIN3-IT1 (BIN3 intronic transcript 1)
- BLNK (B cell linker)
- BLOC1S1 (biogenesis of lysosomal organelles complex 1 subunit 1)
- BRD4 (bromodomain containing 4)
- BTN3A1 (butyrophilin subfamily 3 member A1)
- C2CD2 (C2 calcium dependent domain containing 2)
- CACNB1 (calcium voltage-gated channel auxiliary subunit beta 1)
- CAPNS1 (calpain small subunit 1)
- CASP10 (caspase 10)
- CCL5 (C-C motif chemokine ligand 5)
- CD164 (CD164 molecule)
- CD47 (CD47 molecule)
- CD55 (CD55 molecule (Cromer blood group))
- CD84 (CD84 molecule)
- CD86 (CD86 molecule)
- CENPA (centromere protein A)
- CES3 (carboxylesterase 3)
- CHIC2 (cysteine rich hydrophobic domain 2)
- CIAO3 (cytosolic iron-sulfur assembly component 3)
- CLEC1B (C-type lectin domain family 1 member B)
- CMA1 (chymase 1)
- CMAHP (cytidine monophospho-N-acetylneuraminic acid hydroxylase, pseudogene)
- COL5A1 (collagen type V alpha 1 chain)
- CPNE6 (copine 6)
- CRISP3 (cysteine rich secretory protein 3)
- CRYBB1 (crystallin beta B1)
- CRYZ (crystallin zeta)
- CYP1A1 (cytochrome P450 family 1 subfamily A member 1)
- DEGS1 (delta 4-desaturase, sphingolipid 1)
- DLX5 (distal-less homeobox 5)
- DUSP3 (dual specificity phosphatase 3)
- EIF4G1 (eukaryotic translation initiation factor 4 gamma 1)
- FCAR (Fc alpha receptor)
- FDFT1 (farnesyl-diphosphate farnesyltransferase 1)
- FGFR2 (fibroblast growth factor receptor 2)
- FUT9 (fucosyltransferase 9)
- GFI1B (growth factor independent 1B transcriptional repressor)
- GPATCH3 (G-patch domain containing 3)
- HBB (hemoglobin subunit beta)
- HESX1 (HESX homeobox 1)
- INTS3 (integrator complex subunit 3)
- ITGB5 (integrin subunit beta 5)
- LSR (lipolysis stimulated lipoprotein receptor)
- MEF2C (myocyte enhancer factor 2C)
- MIF (macrophage migration inhibitory factor)
- NR1H2 (nuclear receptor subfamily 1 group H member 2)
- NUP133 (nucleoporin 133)
- OXCT1 (3-oxoacid CoA-transferase 1)
- PSME2 (proteasome activator subunit 2)
- RETREG2 (reticulophagy regulator family member 2)
- RPL39L (ribosomal protein L39 like)
- SEC61A2 (SEC61 translocon subunit alpha 2)
- SHC1 (SHC adaptor protein 1)
- SLC37A4 (solute carrier family 37 member 4)
- SMAD3 (SMAD family member 3)
- SNTB2 (syntrophin beta 2)
- SPAG7 (sperm associated antigen 7)
- SUGCT (succinyl-CoA:glutarate-CoA transferase)
- TIMM17B (translocase of inner mitochondrial membrane 17B)
- ZDHHC6 (zDHHC palmitoyltransferase 6)
